# SLC48A1

Organism: Homo sapiens
Source: CM4AI KOLF21J CRISPRi Gene Perturbation Atlas, Harmonizome

Up-regulated genes (212):
AADACL4 ABCD2 ACY3 ADAM15 ADGRE3 ADTRP AGAP2 AGXT2 AKAP17A AKAP6 AKNA ALX4 AMH ANKRD12 ANKRD61 APOH ARGFX ASPN BBS5 BLK C2CD4B C3orf22 CADPS CAPS CCDC196
CCDC197 CCPG1 CCR8 CD177 CD5L CDK20 CELA1 CELA3A CERKL CFHR3 CGB7 CHRNA1 CILP CLASRP CLEC18B CRTC1 CSF3R CTAGE9 CTRB1 CYP1A1 CYP2E1 DIRAS2 DLGAP2 DNAH8 DRC1
EBF2 ELL EMC1 EN1 EPHA3 FAAH2 FAM120AOS FAM151A FAM186A FAM221A FIBIN FIMP1 FOLH1 FOXD1 G6PC1 GALNT15 GASK1B GINS2 GLIPR1L2 GOLGA8M GOLGA8R GPR85 GPX5 GRK2 GSG1
GULP1 H4C15 H4C3 HES2 HHAT HIGD2B HPGDS IBSP ICAM2 IL19 INPP1 ISLR ITGA8 ITGAD ITPR1 KAZALD1 KHDC1L KHK KMO KRT17 LAMP3 LBR LDHC LHB LRRC24
LRRC71 LRRN1 LTB4R2 LY6G6C LYVE1 MAP4K3 MARS1 MEIS1 MMACHC MMP12 MMRN1 MRPL42 MS4A15 MS4A5 MS4A6E MTNR1B MYF6 MYH11 NAPG NEU3 NEUROG3 NIPAL4 NKX6-3 NLGN2 NOD2
NYAP2 OAZ3 OC90 ONECUT3 OR2AJ1 OR4D9 OR51A7 OR52D1 OR52E4 OR5V1 OR9A4 ORM2 OXER1 P2RY6 PAGE4 PAPOLB PAX6 PCDHA1 PCDHA2 PCDHB6 PEBP4 PIAS4 PIH1D2 PITX2 PLAAT2
PLBD1 PLCH2 PRKG1 PRSS27 PSG6 RASL10A RBM38 RCAN3 REELD1 RHAG RLN3 RNF2 ROPN1B SAMD11 SCGN SCML4 SCPPPQ1 SDR16C5 SERPINA2 SH2D1A SH3GL2 SH3TC1 SHLD1 SHLD3 SLC1A7
SLC34A3 SLC6A5 SMIM31 SNRPC SOAT2 SP5 SPATA25 SPINK14 SPR SRGN SRPX2 ST6GALNAC1 STARD6 STH TAS2R3 TAS2R31 TAS2R60 TBX2 TCERG1L TDO2 TEKTL1 TMEM176A TMEM212 TMEM235 TMEM9
TPM1 TSPAN13 TSTD2 TTC34 UTS2B WWOX XCR1 XRCC1 ZMYND10 ZNF366 ZNF529 ZNF662
